SARS-CoV MA15_Day4_None_GSE49262
Homo sapiens, Harmonizome dataset GEO Signatures of Differentially Expressed Genes for Viral Infections

Study: GSE49262
Link: http://www.ncbi.nlm.nih.gov/geo/query/acc.cgi?acc=GSE49262
Set type: virus perturbation
Association: gene-virus associations by differential expression of gene following viral infection
Measurement: gene expression by microarray

Increased expression (300):
SMC1B EGLN3 PAM16 CGAS TNFRSF11A NUDT1 TCTN3 CXCL16 E2F7 NTPCR TRDN HMBS NAIP SLC25A40 FABP7 C4orf46 MRPL42 N4BP1 GCNT1 CSNK2B COQ7 SMYD4 CD300LF USP18 ZRANB3
LGALS8 METTL21A COMMD5 FADS3 CNPY4 MGAT4A ZDHHC6 P2RY12 IL10 UQCRB ICAM1 AURKAIP1 CMTM4 OAS2 ZSCAN5B ABHD15 MED11 CREG2 MED9 DAPP1 FCGR1A C3AR1 ATL3 CEP43 PTAFR
METRNL DCK GNAT1 TPRG1 UEVLD NRAP WNT6 DLG2 SPSB4 CNTNAP4 SRD5A3 IFI44 MAGEB16 PMEL NECAP1 GABRA1 KIF23 ZDHHC24 CLEC4D IMPA2 MYOM2 DUOXA1 ECT2 OSTM1 DDI1
INS CENPF LHX2 NDUFS4 CASP7 LYST TRIM59 RBKS HMGB2 CYP2W1 ATP5PB NUSAP1 APOH NCOA3 ZIC4 KCNJ4 MRPS10 SLC37A2 NSA2 TTC9C PSMB6 CPOX H1-3 CKLF SLC49A3
FAM111A BIN3 RSRC1 IFI16 MAN2A2 CFB LHX9 HTATIP2 KLK11 APLF MRPL55 SLC13A1 MCPH1 P2RX3 LILRB3 SORCS2 ATP5MK RAB3IL1 B9D2 DNAJC15 TMEM79 GOLPH3L OR8K5 TMEM126B ARF4
TRIM6 TCEAL9 SNX18 SPATS2L DHX58 SPATA24 CATSPER2 KRT6B OR10C1 NFU1 RNF213 EME1 GPR31 LNPEP EIF2AK2 NAMPT NAT1 CDKL3 RAP2B CD84 FMNL2 TNFRSF4 SLC16A10 TMEM14C IFIH1
VANGL1 PARP12 GKN2 SAMSN1 CTDSP2 NDUFS3 ACCS SLFN13 SLC33A2 RSAD2 SORCS3 FCF1 NUP155 IL22RA1 HERC6 ERLIN2 ACSM4 ACTN4 GALNTL6 TXNDC12 HOXB9 TMEM208 GOSR1 CALB1 MICAL1
RBL1 PARP9 DOCK5 DAP3 MBTPS2 CLEC4A OGDHL ZC3HAV1 PTGS1 MTRF1 NXNL2 FMN1 VSIR SGCB SPP2 PLXNB3 RAB32 IL2RA C15orf40 PYCARD ARPC5 SLC39A11 MOCS3 NCF4 TPD52
OAS1 GRM2 PRC1 JHY PSMA1 GUSB TNFRSF9 NR5A1 POLR1H SLC7A8 ERP29 MELK SCTR FBXO5 FOXRED2 P2RY13 ASAP3 ANKLE1 VWA8 SPO11 PNMA2 SCARB2 PARG DEPDC1B MRPS16
TRIM25 CDS1 LGMN CCDC70 SFXN5 BLTP3A CHGA SDCCAG8 KLHL25 RGS1 ABI1 DNAJC13 HCN2 VCAM1 BID CRYGC F13B FANCI HSP90AB1 CCDC73 RASL10B WDR41 SLC25A13 TRIM31 RFT1
SYNJ1 AGBL4 AIDA ITGAV TOR1AIP1 FSBP TMA7 IL7R CAPN6 USP50 MR1 CDC20 AP1S3 PLEKHA4 LASP1 PAX1 GTPBP8 COA5 DUSP19 CTTNBP2NL EVI2A GPX8 RTP4 GPR20 HBEGF
CHRNA3 TOR1AIP2 CD160 GTSF1 RPUSD2 FAM107B SPECC1 CLDN19 OR13D1 DMRTA1 DYNLT2B SH3KBP1 CEP97 ZCRB1 SPATA19 ISG15 RIOX2 VPS35L TPCN2 RIGI PLA1A MKI67 PAOX CENPO ACTL7B

Decreased expression (300):
SNX27, NFAT5, RAB2B, OSBP, UNC45A, AMPD1, ZNF7, DHX40, FAM89A, GLB1L3, CASC3, EPC1, KRR1, ADIPOR2, TOMM34, BRD9, SETBP1, MGA, PTK2, ZNF287, CD207, MGAM, MICAL2, DGKD, JARID2,
PRKD3, NTN4, PPHLN1, N4BP2, YEATS2, SHPRH, ME3, BCL11A, MSRB3, ROS1, NFIB, UBE2D1, PPFIA1, CAMSAP2, PGR, RABGAP1, ETS2, PCNX1, ATRN, ZNF398, RAPGEF4, CDKN2A, ZNF764, AOPEP, DCAF12,
SYNPO2, TAGLN3, SLC30A9, ZNRF1, TACR2, ITSN1, NAV2, EML5, TOB2, CDC37L1, ESR2, EBPL, CTNND1, CLEC9A, DHX57, KCNA5, ZDHHC3, SGIP1, PAF1, MCCC1, FHIP2A, BTBD7, EGFL7, NAAA, GPHN,
ZNF629, ATRNL1, HERC4, RIMOC1, SLC18A2, MARVELD2, TM2D2, RIC8A, UBN1, SALL2, CLIP1, ZRANB1, ARL13B, ZBTB37, GYPC, UBQLN2, STIMATE-MUSTN1, TMEM154, DOP1B, STUM, TEAD1, TTC23L, PM20D1, RPL18A, NOTCH3,
EXOSC7, BAMBI, MKLN1, TYW2, PRRT2, ZNF212, ABHD18, GARRE1, DYNC1LI2, POU2F1, CLEC16A, KIAA0319, ERMP1, FUT8, CDC42EP1, LOC100129924, CDH22, OVOL1, CDH16, ZIC3, PTPN4, WNT10B, SLC22A5, CLTA, FAT3,
ASB1, DCST2, XPR1, NPC1, SNCA, ZNF416, MARK3, CDH18, BTBD8, CPNE5, RILPL1, FIBP, BPTF, LBR, OR2Z1, CHRNB1, C19orf44, PRKAB2, TIGD3, SGSM1, KLF12, ISCA1, ENDOU, CHAT, CCNL2,
DSTYK, ETV5, PARD3, MON2, TTC23, CDADC1, ADGRL3, MED31, TCF20, SRSF4, LTBP2, DEPTOR, FZD8, SH3GL2, BMX, SEL1L3, MSI2, GDI1, GET1, RPS14, DACT2, CAMK4, PSD3, STK25, XRN1,
STRADB, SPPL3, CTNND2, RNF216, GPR3, ATF7, CSNK1E, HUWE1, MTUS1, BRK1, CDK8, THSD4, DYRK4, UCP3, CNTN6, FERMT2, P3H2, FRMD4B, SLC6A15, CD164, SCAF8, CGNL1, C8A, PGAP1, ABCA5,
SLC4A1, MTMR14, GSK3B, MPP4, TERF2IP, PURB, TEKT3, RGS7BP, KIAA1549, HDDC3, GNG11, SGPP2, MPRIP, ULK2, TAX1BP1, EPB41L2, IMP3, NAT2, RMND5A, KLK5, MYL11, RASGRP2, KDM6A, TCF4, MAP3K13,
ARL5A, ERO1B, ZNF319, GOT1L1, OBP2B, PLA2G5, ZNF512, SULT2B1, CDH5, PIK3R4, REPS1, NR4A1, SERPINB4, USP34, CTNNA1, FICD, CLCN3, FRMD4A, MAP3K2, APC, LRRC57, OSBPL6, ZFR, HOXB4, HEY2,
CABCOCO1, ADGRG4, ZNF112, NEMF, DLGAP4, NOS1, GRIK2, CDK17, PNMA1, DACH2, SUDS3, TRIO, NECAB2, SIRT1, ZNF613, ZNF565, BRWD1, PPARGC1B, ZFP69, EMSY, CNTN1, ORC5, ATP1B1, TDRD5, CALHM5,
PKP4, UNKL, RNF8, SPATA2, EEF1A1, COG6, ALOX5, SPEF1, ANKMY2, PURA, KRTAP1-3, KCNK2, CACNB2, AMOTL2, RANBP3L, TENM2, RAB3GAP1, MEOX1, ZNF385B, ANKRD7, DENND5B, BCL9, SEPTIN3, TXNRD3, KALRN
